Gene set: Seqc Project GSE47792 1
Species: Homo sapiens
Database: Enrichr library RNAseq Automatic GEO Signatures Human
Study: GSE47792
Set type: genes differentially expressed between conditions of a GEO RNA-seq study

Up-regulated or higher (250):
CPLX2, STX1B, EPB41L3, MEF2C, CALM1, SLC60A1, PTPRD, KIAA0513, PHYHIP, PARM1, ATP8A2, PRUNE2, B3GAT1, SNAP25, RPH3A, RASSF2, AK5, BSN, DIRAS1, EFHD1, NIPAL3, NELL2, AKAP6, MTURN, PAQR6,
KCNJ10, UCHL1, NSF, KCNQ3, PAX6, SLC12A5, FRRS1L, CPE, CLCN4, GATM, CNTNAP4, RIMS3, NCALD, BAALC, SH3GL2, PREPL, NAPB, DLG2, NMNAT2, SEPTIN3, DKK3, GABRB3, NAP1L3, PHACTR3, IDS,
SEZ6L, CHN1, PRKACB, CA11, PRKCE, GUCY1B1, FRY, TSPYL4, UGT8, DNAJC6, SHC3, GPRASP2, LSAMP, NUAK1, LMO3, SERPINI1, OLFM1, GPM6B, PCLO, FEZ1, KIAA0408, TMEM151B, CLIP3, CAMKV, TSPAN7,
ARPP21, SLC1A3, RTN1, RYR2, CNTN1, ATL1, GABBR2, ATP6V1G2, APBA1, CNTNAP2, TUBB4A, GPR37, CLDN11, GPRASP1, SCN2A, RAPGEF5, VAMP2, TEF, CHGB, CTNND2, FAM171B, PPP2R2B, PPP2R2C, TIAM1, PGBD5,
BRINP1, NEGR1, MAP2, ADD2, MAP1A, KIF1B, KIF3C, ADAM22, PSD3, MLLT11, ITPR1, DPYSL2, ST8SIA3, BEX2, PRKCB, BCAS1, SIRPA, GAD1, SLC25A4, REPS2, CADPS2, NRCAM, CHN2, FAM107A, YWHAH,
SYN2, KIF5C, DOCK3, NEFH, GNAO1, NCAM1, MAP7D2, MYT1L, GPM6A, ATP1A2, FMN2, SPOCK1, PGAP4, CAMKK2, NAP1L2, PNMA8A, PTN, AQP4, SCN1A, PLEKHB1, CLDND1, MAGI2, SPOCK2, PLP1, NFASC,
APBB1, CDK5R1, C14orf132, PCSK2, SYT1, VSNL1, SYP, ATP1B2, SPARCL1, SORBS1, ASTN1, ZNF365, WASF3, GAS7, UBE2QL1, QDPR, SYNE1, GALNT17, FGFR2, NEBL, RGS4, KALRN, DLGAP1, GRM4, ATCAY,
ENPP2, PACSIN1, ARHGEF9, KIF5A, GLDN, SERINC1, UNC13A, ZBTB18, ENC1, MBP, SRRM4, DNER, SCN8A, TSPYL1, HSPA12A, ACSL6, GAP43, HPCAL4, SYBU, DCLK1, CALN1, AMPH, LYNX1, SYT13, DTNA,
SULT4A1, MFSD6, DNAJA4, NDRG4, MAPT, DNM1, MAPRE2, NEFL, MYRIP, SYT11, APOD, HSPB8, SV2B, DISP2, SLC1A2, LONRF2, TMEM144, TMOD2, CAMK1D, ARNT2, GPRC5B, RAPGEF4, CTNNA2, DNM3, ATP1A3,
CADPS, RCAN2, RIMS2, TSPAN5, SLAIN1, ADCY5, SRGAP3, ATP2B2, TSPYL2, TMEM178A, PAQR8, SCG3, MAPK10, SLC17A7, ANK2, SCD5, PPP1R16B, RASGRF1, PNMA2, PAIP2B, RAB6B, FGF1, GABBR1, TRIM9, ADGRL3

Down-regulated or lower (250):
ABCC2, ABCC4, ACSM3, ACTL6A, ADA, AFP, AHSG, AJUBA, AK2, ALB, ALDH1A2, ALDH1B1, ANP32B, ANTXR2, ANXA1, ANXA2, ANXA5, APOBEC3C, AURKA, BACE2, BAMBI, BIRC5, BRCA1, BUB1, BUB1B,
BZW2, C3, CA9, CALU, CAV1, CCN1, CCNB1, CCNB2, CD24, CD44, CD55, CD8B, CDC20, CDC25A, CDC6, CDCA3, CDCA7, CDCA7L, CDCA8, CDK2, CDK4, CENPF, CFI, CKAP4, CKS2,
CLIC1, CMTM3, CNN2, COL1A2, COL6A3, CPS1, CTSC, DAP, DCT, DHRS2, DIAPH1, DKC1, DNMT3B, DSP, EIF3B, ELF3, EML4, EMP3, EPCAM, EZH2, F2R, FAM111A, FAM114A1, FANCI, FBN1,
FKBP10, FN1, FOXM1, FSTL1, GBE1, GPC3, GPNMB, GPRC5A, HJURP, HK2, HMGB2, HNRNPAB, HNRNPF, HSP90B1, HSPD1, ICAM1, IDH1, IGF2BP2, IGFBP3, IGFBP4, IQGAP3, IRF4, ITGA5, ITGB1, ITGB7,
ITIH2, JPT2, KDELR1, KDELR2, KIF11, KIF23, KIF2C, KIF4A, KIRREL1, KLF10, KNTC1, KPNA2, KRT10, KRT18, LAMA1, LAMB1, LAMC1, LCP1, LDHA, LEF1, LIN28A, LMNB1, LRRC59, LTBP1, LUM,
LYZ, MAD2L1, MARVELD1, MATN3, MCCC2, MCM10, MCM3, MCM6, MLPH, MMP14, MOCOS, MPZL1, MTHFD2, MYB, MYC, MYOF, NCAPD2, NCAPD3, NCAPG2, NCOA3, NID1, NPM1, NQO1, NSUN2, NT5E,
NUP205, NUSAP1, ODC1, P4HA1, P4HB, PABPC1L, PARP4, PCNA, PDIA4, PDIA6, PFN1, PIM1, PIM2, PLIN2, PLP2, PMEL, PODXL, POU5F1, PRDX4, PRKD3, PRR11, PRSS23, PTTG1IP, PUM3, PYGL,
QPCT, RAB11FIP1, RAB34, RBPMS, RCC1, RPN2, RPS18, RRM2, RUVBL1, S100A10, S100A11, SACK1D, SALL4, SEC61A1, SERPINA1, SERPINE1, SERPINE2, SERPINH1, SINHCAF, SKP2, SLC43A3, SMARCC1, SOCS2, SOX4, SPAG5,
ST6GALNAC2, STAT5A, STC1, STC2, STIL, STT3A, TARS1, TCF19, TCF7, TENT5C, TES, TFRC, TGFBI, TGIF1, TGIF2, THBS1, TIMCC, TIMP1, TM4SF1, TMEM131L, TMEM97, TNC, TNFRSF10B, TNFRSF11B, TNFRSF19,
TP53, TPX2, TRAM2, TRBC2, TRIP13, TTF2, TUBA1C, TXNDC5, TXNRD1, TYMS, TYRP1, UGDH, UNG, VANGL1, VEGFA, VIM, VMP1, WEE1, XBP1, XPO5, XRN2, YBX1, YBX3, ZC3HAV1, ZNF217
